CPD003 PC3 6H-olopatadine hydrochloride-10.0
Homo sapiens, Enrichr library LINCS L1000 Chem Pert

Set type: genes differentially expressed after treatment with a drug or compound
Resource: https://clue.io/

Up-regulated or higher (34):
AHNAK, AKR1C1, AMZ2, AP1M2, ATP6V0A2, ATXN7L1, BABAM2, BBS4, C2, CCL18, CD86, CDHR1, CDK5R1, CEP83, CNPPD1, CTRB2, CXCR3, DHRS12, EEF1A1, EHD1, EIF2D, EPHB2, FAM184A, GABRR2, GNAI2,
GTF3C2, HNRNPH2, HOXA11, LITAF, MBOAT7, PAPPA2, RETREG2, SNX6, ZNF274

Down-regulated or lower (89):
ZNF787, GNG5, TEAD3, NOX1, DPF2, NRG1, TRPM3, PRAMEF11, KCNA10, PGAM1, ATOSB, SMYD3, NPHP4, ITM2B, NPTN, IPO9, LAMP2, TCF12, IFNA14, RGS9, IDS, HUS1, MARS1, NRXN2, ZNF407,
ALDH1L1, IPO7, ZNF79, PIGH, DENR, TRAM2, GGCX, CLCNKB, KCND3, PPIA, PIGF, ATP2B1, KHDRBS1, CRB1, ABCD3, INO80B, NTRK2, IFT81, NPHS1, NPRL3, KHDRBS2, POU4F2, SERPINA6, ITGA2, TCF20,
NPM1, ECPAS, TM4SF1, HMOX1, GAPDH, ZCCHC24, ZNHIT2, IL12A, NEU2, APLNR, TADA3, TAX1BP1, LOC145678, HSPG2, PLEKHH3, THRA, SHTN1, ZNF783, KCNA2, TM6SF1, IL17RC, CDKL3, CXCR5, SOS2, ZNF629,
ZNHIT3, PRR14, TRIB3, NR4A3, HUNK, KIAA0509, ZNHIT6, FBXO9, ATP6V0A1, SULT1E1, PPFIBP2, LILRB3, HTR3A, ABCC5
